# XIAP Depletion - Early passage human GSE11618 sample 1170

Organism: Homo sapiens
Source: Enrichr library Gene Perturbations from GEO
Set type: genes differentially expressed after knockdown, knockout, mutation or overexpression of the named gene
Resource: http://www.ncbi.nlm.nih.gov/geo/

Up-regulated or higher (380):
MYADM, SRD5A1, ACSS2, LEPR, NIPSNAP3A, MVD, SNRPA1, LOC100510175, H3C10, NCEH1, PRSS3, AMIGO2, SELENOO, LOC100130938, TNFRSF6B, GEMIN2, RASGRP1, LOC100507773, HSPA1B, TMEFF1, CYP4F3, HIBCH, NUF2, MSMO1, SQOR,
OSGEPL1, SLC25A1, TGFBR3, TFPI, AHRR, ENO2, GJC1, FBXO33, ARRDC4, NR3C2, DUSP14, ZNF165, CUTC, OIP5, RHOBTB1, H1-2, TSPAN4, DSC2, REEP1, INSIG1, TRHDE, FGD6, UAP1, HSPH1, H2BC4,
SLC71A1, SNHG3, CKS2, H2BC5, ZNF532, PRKAA2, CALB2, SAMTOR, TUBA4A, GLYR1, DNAJB2, CST6, LPIN1, MSN, DENND3, SUGT1, ALDH1A3, TMEM225B, IDI1, SPC25, ZNF823, TPK1, LOC101928710, EFCAB3, CCDC50,
ANLN, JAZF1, VSIR, GPR39, SNHG5, CSRNP1, EVA1C, LOC100288320, SYNC, NFKBIE, SMIM3, SCAPER, CDA, LOC100507185, LOC100510224, ANG, TAF5, RBM24, NAV3, SQLE, LOC100506935, DKK1, ZYG11B, TUBA1A, PSMB9,
CCN2, IL15, LPCAT1, PNPLA6, FAM241B, MGLL, BLVRB, STK3, DNAJB4, IGFBP6, B4GALT6, FDFT1, LOC286052, DLGAP1-AS2, KRTAP2-2, ZNF702P, PIR, TUBD1, DEDD2, ARHGAP11A, TMEM120A, NUAK1, PFKFB3, RRAGD, TRIM16,
CCDC9B, FERMT2, C17orf75, ID2B, ERCC6L, SLC16A14, SCHIP1, BTN3A3, SCML1, IL15RA, KATNAL1, RGCC, KCTD3, SEPTIN6, DHCR7, SYNE3, FRMD6, AMN1, OPTN, CAP2, KLF7, AP1S2, SPRY2, EMP1, SLC25A12,
EEIG2, C3orf52, PPP3R1, TENT5B, MEIS2, MND1, KCTD9, STARD4, CXorf38, MICA, SC5D, MGAT4B, CCNA2, S100A4, LVRN, LCORL, ABL2, KLF6, CYP51A1, THBS1, TMED7-TICAM2, EFNA1, ASPM, INPP1, KAT2B,
TRIP10, CLMN, FBXO6, GPSM2, GAS2L3, SLC1A3, SLC44A3, FAM24B, PMAIP1, ATP1B1, TNFAIP3, CRYZ, IRS2, FOXM1, TCIRG1, TTK, TMEM135, NPC1, EPHA2, TGIF2, DLGAP5, ZSWIM6, HSPA4L, MIR22HG, ARL4C,
ELMOD1, RGS2, WDR47, RNF182, APOBEC3G, SATB1, KRTAP2-3, PLPP3, MINAR1, SELENOW, SLC19A2, TMEM68, ZNF83, PRICKLE1, HYAL1, GPR37, PPP1R13L, ARL6IP1, JMJD6, CENPQ, SIRT4, CCDC68, SNX30, CDC23, ETFDH,
ETS1, DACT1, PRRG1, BDNF, PCSK9, TIMP2, KRT15, CPA4, YPEL5, KIF20A, AKR1C3, DDHD2, TUBG2, LOC644656, GDA, FKBP14, DLEU2, HSPE1, MTLN, LOC100506918, ZNF367, GPX1, MIGA1, SLC36A4, NUP155,
ZEB1, SEMA3C, VHRT, DAGLB, KRT34, RHPN2, SEC24A, BCAR3, FOS, NOG, MIR100HG, FAR2, RIC1, CPEB2, AURKA, PKIB, LBR, RACGAP1, CTNNAL1, HSPB1, CYP24A1, RAMP1, LOC100507507, NEK7, AGPAT4,
KHDC1L, TENT5C, MAP2K3, NSDHL, CYP4F11, NMT2, WWTR1, HSPA1A, RUNDC3B, CCN1, PLAU, CENPA, HAUS7, H2AC6, H2BC9, TMEM40, CYBRD1, IL18, OVOS2P, PLS3, ZNF680, TNNC1, LPAR1, CENPW, HNRNPU,
EPHX4, TMEM65, RNASE4, MB21D2, CENPK, ZNF267, BIRC3, PINK1, COL13A1, MT-ND6, RGS20, ALDOC, HMOX1, HMGCS1, ELOVL6, GBP3, KCNK5, PLS1, KCTD14, EIF2AK4, TSHZ1, WHAMM, SLC17A5, CLIP2, LOC100288693,
FKBP1B, CRY1, ACAT2, SPIN4, BAG3, WFDC3, UCA1, CYTOR, SGMS2, ST3GAL6, NRTN, DNAJB1, LATS2, SMARCA1, RND3, LIPG, PLAT, FGFBP1, CDO1, GCLM, TFAP2C, ATG12, SELENOH, PBK, PC,
PLSCR4, MAP7D1, PSRC1, BPGM, ARHGAP42, IFIT2, HMGCR, H2AC19, MATCAP2, SLC39A10, ACSL1, DPP4, LOC100507455, UGCG, SNX4, CLU, DHCR24, SEC23A, GRB7, CASTOR1, NOCT, STX1A, ACACA, LEMD1, ANKRD22,
ANKRD36, KIF18B, ITGAV, SEMA6A, RRAS

Down-regulated or lower (220):
CHAC1, LOC101929224, GCNT3, PKD1P1, STAT1, KLRA1P, ENC1, GOT1, LOC100131262, EDNRA, THNSL1, SRGAP2C, CPVL, SNHG19, ADAM1A, DEPDC1, CDKN2B, LOC100996579, FAM13B, ZNF426, CNTNAP3, PNPLA4, IL20RB, ATF5, HYOU1,
NFE2L1, SAMD12, TMEM125, DDOST, DANCR, PCK2, SAMD5, CDH1, RPGR, SLPI, EFNB2, STK33, PARM1, RNASEH1, TSLP, CXCR4, KLK7, HSPA5, CETN2, CENPV, ARNT2, ZNF195, MAP1LC3B, LOC100289109, EPSTI1,
EDF1, PTPDC1, LOC100130219, LOC284561, SLX4IP, CSTA, GOLGA8B, GAS6, LAMP3, NEBL, IDNK, ADAR, PSMA5, MT1X, HCG18, ARSG, FAM86B1, ATP6AP1L, ABLIM1, FSD1, DDIT3, IFI27, AKAP19, LOC100506661, ABITRAM,
SLC30A1, SYTL1, ZIC2, SLC16A6, RPS4Y1, SIPA1L2, PCYOX1L, HINT2, EGR1, PIGK, FOXC1, NEK3, MUTYH, PIGM, PLEKHG1, SLC2A14, MT1H, TRAK2, FZD3, SPX, CLGN, IRF9, KLHDC7B, CORO2B, LOC100506162,
UTP14A, RAB31, DDIT4, FAIM, EMC10, GFPT1, SSR3, ODC1, CTHRC1, TOP1, BMAL1, GADD45A, MAN1A1, MSH4, AMT, KLK5, RNF43, ICAM1, IGFBP3, PDE2A, SRSF6, ELAC1, GTPBP2, KLK10, REEP4,
GDAP1, MT1F, BEX2, SNHG32, SAMD9, IFI6, SNHG1, BTC, KLRK1, SLFN5, LOC100507636, DZANK1, GLG1, LOC153546, PPP1R15A, LARP6, CYP20A1, ESRP1, TMEM154, CRYBB2, TTPAL, BSG, MLPH, IRF7, SEPHS2,
MT1HL1, ANXA10, LCN2, LYPD6B, CD33, FZD6, TP53, IAH1, PABPC1L, SLC2A1, SUMF1, TAF1A-AS1, ATP2C2, UBXN8, CEBPB, SCG2, CPE, DMRT1, SEC11C, GPCPD1, SMKR1, WARS1, SNTB1, RPN2, KLK6,
ZNF134, DRD1, EEF1A2, RABL2A, GARIN5A, MT1E, DUSP6, ZC3H8, PRDM1, NOP56, RPS23, MIR4453HG, PRPH, RSPH1, DCBLD2, LOC100505584, CIRBP, APEX1, SEMA3A, NIBAN1, USP46-DT, MDH1B, HMGN2, FOXD1, ARG2,
SUPT4H1, MYO5C, STK36, XIAP, AGA, ACSL5, SLC39A4, INAVA, PRF1, ACP2, SMAD7, NOL8, BET1, LMBR1, PDE4B, BAMBI, NDRG1, KRCC1, SLC45A1, PRRT2

Study: GSE11618
